# betahistine-2833

Organism: Homo sapiens
Source: Harmonizome dataset CMAP Signatures of Differentially Expressed Genes for Small Molecules
Set type: small molecule perturbation
Association: gene-small molecule associations by differential expression of gene following small molecule perturbation
Measurement: gene expression by microarray

Increased expression (99):
ADCK2, AP1S1, ASB1, ASIC3, ATP10B, BAIAP2, BAIAP3, C1orf105, C3orf18, CDC25C, CFAP45, COL6A1, CRMP1, CUL3, CXCR4, DIO2, DRC11, DRC3, EPHB2, EPM2A, EZH1, F13A1, FGD1, FLOT1, FN1,
GABBR2, GADD45G, GCNT1, GDPD2, GRK2, GSK3A, GSTT4, GTF2A1, GUCY1A1, HLA-DQB1, IFNA4, IGHG1, IL11, IL1B, IL1RAPL2, ITGB5, KAZALD1, KCNE1, KDM8, KEL, LAMB3, LIF, LTBP2, LTBP4, MAPK10,
MARK4, MDM2, MLXIP, MXD4, MYCL, NAALAD2, NCOA2, NTRK2, OGA, OR12D2, PCDH1, PDK4, PGLYRP4, PHF20, PIGQ, PIP5K1A, PLCB1, POM121L2, PRF1, QTGAL, RAMP3, RBFOX1, RELB, RPH3AL, SIVA1,
SLC49A3, SLC6A6, SLC7A1, SLPI, SNCG, SOAT2, SPRY1, STAB1, STAB2, SUGP1, TBX5, TDRKH, TLE2, TLR2, TONSL, TRAF6, TRAK1, TUBA3C, VIPR1, VPS13D, WDTC1, ZBTB17, ZNF614, ZNF76

Decreased expression (95):
- ASB9 (ankyrin repeat and SOCS box containing 9)
- BATF (basic leucine zipper ATF-like transcription factor)
- BCL9 (BCL9 transcription coactivator)
- BGLAP (bone gamma-carboxyglutamate protein)
- CAPN15 (calpain 15)
- CCP110 (centriolar coiled-coil protein 110)
- CGREF1 (cell growth regulator with EF-hand domain 1)
- CILK1 (ciliogenesis associated kinase 1)
- CLUHP3 (CLUH pseudogene 3)
- CPPED1 (calcineurin like phosphoesterase domain containing 1)
- CUEDC1 (CUE domain containing 1)
- DCAF13 (DDB1 and CUL4 associated factor 13)
- DFFB (DNA fragmentation factor subunit beta)
- DNA2 (DNA replication helicase/nuclease 2)
- DRAP1 (DR1 associated protein 1)
- DSCAM (DS cell adhesion molecule)
- ECHDC1 (ethylmalonyl-CoA decarboxylase 1)
- EPPK1 (epiplakin 1)
- ERCC4 (ERCC excision repair 4, endonuclease catalytic subunit)
- F2R (coagulation factor II thrombin receptor)
- FBRS (fibrosin)
- FLRT3 (fibronectin leucine rich transmembrane protein 3)
- GK3 (glycerol kinase 3)
- GNAZ (G protein subunit alpha z)
- GTF2H3 (general transcription factor IIH subunit 3)
- HOXC13 (homeobox C13)
- HP1BP3 (heterochromatin protein 1 binding protein 3)
- HYI (hydroxypyruvate isomerase (putative))
- IGFBP6 (insulin like growth factor binding protein 6)
- IREB2 (iron responsive element binding protein 2)
- KIAA0319L (KIAA0319 like)
- KLHL25 (kelch like family member 25)
- L2HGDH (L-2-hydroxyglutarate dehydrogenase)
- LDAF1 (lipid droplet assembly factor 1)
- LHPP (phospholysine phosphohistidine inorganic pyrophosphate phosphatase)
- LMNB1 (lamin B1)
- LOC202181
- MAD2L1 (mitotic arrest deficient 2 like 1)
- MAGOHB (mago homolog B, exon junction complex subunit)
- MED18 (mediator complex subunit 18)
- MIS18BP1 (MIS18 binding protein 1)
- MYO1E (myosin IE)
- NPIPB3 (nuclear pore complex interacting protein family member B3)
- NPY1R (neuropeptide Y receptor Y1)
- NUS1P3 (NUS1 pseudogene 3)
- PDK1 (pyruvate dehydrogenase kinase 1)
- PELI1 (pellino E3 ubiquitin protein ligase 1)
- PHEX (phosphate regulating endopeptidase X-linked)
- PIK3R2 (phosphoinositide-3-kinase regulatory subunit 2)
- PITX2 (paired like homeodomain 2)
- POLH (DNA polymerase eta)
- POLL (DNA polymerase lambda)
- PRPH (peripherin)
- RAB27B (RAB27B, member RAS oncogene family)
- RBBP5 (RB binding protein 5, histone lysine methyltransferase complex subunit)
- RFX7 (regulatory factor X7)
- RLN2 (relaxin 2)
- RNF19A (ring finger protein 19A, RBR E3 ubiquitin protein ligase)
- RPAP2 (RNA polymerase II associated protein 2)
- RPL13P5 (ribosomal protein L13 pseudogene 5)
- RPS6KA4 (ribosomal protein S6 kinase A4)
- SERPINF1 (serpin family F member 1)
- SIRT2 (sirtuin 2)
- SLC12A8 (solute carrier family 12 member 8)
- SLC25A23 (solute carrier family 25 member 23)
- SLC4A8 (solute carrier family 4 member 8)
- SLC9A2 (solute carrier family 9 member A2)
- SNX16 (sorting nexin 16)
- SPIDR (scaffold protein involved in DNA repair)
- SRPX (sushi repeat containing protein X-linked)
- STAG3L4 (STAG3 cohesin complex component like 4 (pseudogene))
- SULT2B1 (sulfotransferase family 2B member 1)
- SUZ12P1 (SUZ12 pseudogene 1)
- SYBU (syntabulin)
- TAP1 (transporter 1, ATP binding cassette subfamily B member)
- TBX19 (T-box transcription factor 19)
- TMEM120B (transmembrane protein 120B)
- TOLLIP (toll interacting protein)
- TOP6BL (TOP6B like initiator of meiotic double strand breaks)
- TPCN1 (two pore segment channel 1)
- TRAIP (TRAF interacting protein)
- TRMT2B (tRNA methyltransferase 2B)
- VASH2 (vasohibin 2)
- VGF (VGF nerve growth factor inducible)
- WDR25 (WD repeat domain 25)
- XRCC2 (X-ray repair cross complementing 2)
- XYLT2 (xylosyltransferase 2)
- ZBTB6 (zinc finger and BTB domain containing 6)
- ZNF250 (zinc finger protein 250)
- ZNF324 (zinc finger protein 324)
- ZNF492 (zinc finger protein 492)
- ZNF669 (zinc finger protein 669)
- ZNF721 (zinc finger protein 721)
- ZNF787 (zinc finger protein 787)
- ZNF816 (zinc finger protein 816)
